# CRCGN016_MCF10A.TP53.M_24H:F18

Organism: Homo sapiens
Source: Harmonizome dataset Carcinogenome Chemical Perturbation Carcinogenicity Signatures
Set type: small molecule perturbation
Association: gene-small molecule perturbation associations by differential expression of gene following small molecule perturbation
Measurement: gene expression by L1000 assay

BRD-K88965984 11.22 um perturbation at 24 h in MCF10A.TP53.M (Carcinogenome)

Increased expression (23):
- RRS1 (regulator of ribosome synthesis 1)
- EAPP (E2F associated phosphoprotein)
- CLNS1A (chloride nucleotide-sensitive channel 1A)
- ABCC5 (ATP binding cassette subfamily C member 5)
- SRP54 (signal recognition particle 54)
- ID2 (inhibitor of DNA binding 2)
- BACE2 (beta-secretase 2)
- MELK (maternal embryonic leucine zipper kinase)
- STK10 (serine/threonine kinase 10)
- SPTSSA (serine palmitoyltransferase small subunit A)
- ACBD3 (acyl-CoA binding domain containing 3)
- KAT6B (lysine acetyltransferase 6B)
- FGFR4 (fibroblast growth factor receptor 4)
- SNAP25 (synaptosome associated protein 25)
- CASP7 (caspase 7)
- TSNAX (translin associated factor X)
- TENT5A (terminal nucleotidyltransferase 5A)
- ERMP1 (endoplasmic reticulum metallopeptidase 1)
- TBX2 (T-box transcription factor 2)
- GNAI2 (G protein subunit alpha i2)
- PLEKHJ1 (pleckstrin homology domain containing J1)
- LSP1 (lymphocyte specific protein 1)
- DOCK2 (dedicator of cytokinesis 2)

Decreased expression (30):
- TES (testin LIM domain protein)
- MRPS2 (mitochondrial ribosomal protein S2)
- KIF20A (kinesin family member 20A)
- BASP1 (brain abundant membrane attached signal protein 1)
- TRAPPC3 (trafficking protein particle complex subunit 3)
- TKT (transketolase)
- VDAC1 (voltage dependent anion channel 1)
- CDC20 (cell division cycle 20)
- ITGAE (integrin subunit alpha E)
- TIMP1 (TIMP metallopeptidase inhibitor 1)
- TIPARP (TCDD inducible poly(ADP-ribose) polymerase)
- PAEP (progestagen associated endometrial protein)
- CANT1 (calcium activated nucleotidase 1)
- SUPV3L1 (Suv3 like RNA helicase)
- PPP1R26 (protein phosphatase 1 regulatory subunit 26)
- DUSP14 (dual specificity phosphatase 14)
- MAPKAPK3 (MAPK activated protein kinase 3)
- MRPS15 (mitochondrial ribosomal protein S15)
- GRWD1 (glutamate rich WD repeat containing 1)
- SULT1E1 (sulfotransferase family 1E member 1)
- MAP4K4 (mitogen-activated protein kinase kinase kinase kinase 4)
- SF3A3 (splicing factor 3a subunit 3)
- P2RX5 (purinergic receptor P2X 5)
- FHIT (fragile histidine triad diadenosine triphosphatase)
- QTRT1 (queuine tRNA-ribosyltransferase catalytic subunit 1)
- ETFDH (electron transfer flavoprotein dehydrogenase)
- MTRR (5-methyltetrahydrofolate-homocysteine methyltransferase reductase)
- INHBB (inhibin subunit beta B)
- MAP7D1 (MAP7 domain containing 1)
- MEF2B (myocyte enhancer factor 2B)
